Organism: Homo sapiens
Source: Enrichr library LINCS L1000 Chem Pert Consensus Sigs
Set type: genes differentially expressed after treatment with a drug or compound
Resource: https://maayanlab.cloud/sigcom-lincs/#/Download

Up-regulated or higher (247):
ACAT2, ACSL1, ACVR1B, ADCY1, ADGRG2, ADGRG6, AHNAK, AKR1B10, AMOTL2, ANXA10, ANXA9, APBB2, APOBEC3B, AREG, ARHGDIB, ASPN, ATP1A1, AURKB, AUTS2, AZGP1, BST2, C7, CA12, CA2, CALR,
CAST, CAV1, CAV2, CCDC47, CCL20, CCNB2, CCNF, CCNI, CD200, CD44, CD74, CD93, CDC25C, CEACAM5, CEBPA, CEP55, CFB, CFD, CILP, CITED2, CLDN10, CLTB, CNOT4, CNR1, CP,
CRABP1, CREB1, CRK, CSNK2B, CXCL1, CXCL2, CXCL3, CXCL6, CYCS, CYP26B1, CYP3A5, DAP, DCK, DEFB1, DLST, E2F2, EIF1AY, ELAVL4, ELOVL2, ERAP2, EREG, ERP44, EXT1, F12, FAM120A,
FAM162A, FAM3C, FAR2, FBXO11, FBXO5, FGFBP1, FGFR1, FLRT3, FOXC1, FXYD3, FXYD5, FZD7, GABRP, GAPDH, GATAD2A, GNE, GNS, GOLM1, GOLT1B, GOT1, GPX2, GPX3, GRB14, GSTP1, GULP1,
HACD2, HAL, HIRA, HMGCS2, HMMR, HOXB6, HOXC6, HSD17B2, IARS2, IGFBP2, IGSF3, IL6, INAVA, ISL1, ISYNA1, ITGB1BP1, KIF20A, KLF4, KRT23, KYNU, L1CAM, LGALS1, LGALS3, LGALS4, LIPG,
LMNB1, LPCAT4, LTBP1, LYPLA1, MAB21L1, MAB21L2, MAOA, MBD2, MELK, MFAP5, MGP, MMP7, MPC1, MRPL15, MT1E, MT1G, MT1H, MT1X, MTUS1, MXI1, MXRA5, MYOF, MYT1L, NANS, NAT1,
NCAM1, NCK1, NDC80, NDFIP1, NFATC4, NOTCH3, NPRL2, NR2F2, NR2F6, NSG2, NUCKS1, OIP5, PCP4, PDCD4, PDCD6IP, PDIA3, PGAM1, PI3, PITX1, PKP2, PLA2G2A, PLAC8, PLEK2, PLK1, PLK2,
PLPBP, PLS1, PLVAP, PODXL, PRC1, PRKAR2B, PROM1, PRPF4, PRPH, PRSS3, PSCA, PTGIS, PTTG1, PVALB, PYCARD, RAD23B, RAP1GAP2, REEP1, RGS5, RIMS3, RPS4Y1, S100A14, S100P, SASH1, SCGB2A2,
SERPINA3, SERPINB5, SFRP1, SHC1, SHCBP1, SHROOM2, SLC25A24, SLIT2, SLPI, SNAP25, SNCA, SORBS2, SOSTDC1, SPC25, SRD5A1, ST6GALNAC2, STMN2, SUSD4, SV2B, SYT1, TAF15, TASOR2, TBC1D1, TBC1D9, TCN1,
TCP1, TFDP1, TFF1, THOC7, TIMP1, TLR5, TM4SF4, TMED9, TMEM14A, TNIP1, TPD52L1, TPM4, TRIM14, U2AF1, UCP2, UGT2B15, UGT2B28, VSNL1, VWF, WDR82, YWHAE, ZBTB38

Down-regulated or lower (246):
ABCA8, ABCC4, ABCC5, ABCG1, ABHD4, ABHD6, ACAA2, ACLY, ADAM12, ADO, ADRB2, AGTR1, AKR7A2, AKR7A3, ALDH4A1, ALDH7A1, AMACR, AMPD3, ANOS1, APOC1, APOE, ARID4B, ARID5B, ASPSCR1, ATF3,
BAMBI, BASP1, BBOX1, BHLHE41, BIN1, C1QTNF3, CACNA1D, CAMP, CANX, CASP10, CCN2, CCNL2, CD37, CDC14B, CDH11, CDKN2A, CEBPB, CELSR1, CEMIP, CHMP4A, CHMP6, CHN1, CIAO3, CKB, CNN3,
COLEC12, CORO1A, CSRP2, CST7, CSTF2T, CTSK, CX3CR1, CYBB, CYBC1, CYP1B1, CYP4B1, DAAM2, DAB2, DCLK1, DCN, DDAH1, DEGS1, DENND2D, DENND5A, DKK4, DNAJB2, DNAJC12, DRAM1, DUSP2, DYNC2H1,
EGR1, EGR2, EHD3, EIF3F, ELOVL5, ENGASE, ENO2, F8, FBN2, FCGRT, FCMR, FDXR, FKBP11, FTH1, FYB1, GBP1, GJA1, GNA15, GNG11, GPER1, GPX1, GRAMD2B, GRB7, GZMA, GZMB,
GZMH, GZMK, HAT1, HBD, HERPUD1, HLA-DQA1, HMG20B, HMGCS1, HNMT, HOPX, HSDL2, HSPA8, HSPB8, HSPH1, IKZF1, IL2RB, IL7R, IRS2, ITGBL1, ITM2A, ITPR3, KCNS3, KCTD5, KLRK1, LAPTM4B,
LBH, LCK, LDOC1, LGR5, LIMCH1, LMCD1, LOX, LPAR1, LST1, MAF, MAN1C1, MBOAT7, MDK, MEF2C, MICU2, MME, MN1, MNDA, MPP1, MRPS16, MSMB, MSRB1, MUC16, NACC2, NEK3,
NFE2, NKX2-2, NMB, NOTCH1, NPIPB3, NR2F1, NR4A1, NVL, OBSL1, OGT, OXA1L, PCMTD2, PCNA, PDE4D, PDE4DIP, PDLIM5, PDZRN3, PENK, PF4, PFDN4, PFKL, PGGHG, PKIG, PLA2G4C, PLA2G7,
PLEKHA5, PLEKHB1, PLTP, POLR1D, PPOX, PRF1, PRKCA, PRUNE2, PTP4A3, PTPRCAP, PTPRE, PTPRK, PUF60, QPCT, RAB40B, RAI14, RASSF2, RGL1, RGS1, RHEB, RHOBTB1, RRAD, RRAS2, SCGB1A1, SCUBE2,
SDC3, SECISBP2L, SELENOW, SERINC5, SERPINE2, SERPINH1, SERPINI1, SFRP4, SH3GLB2, SIRT3, SLA, SLC1A3, SLC22A4, SLC38A6, SLC47A1, SMYD3, SORL1, SPON1, SPON2, SPRED2, SRGN, STARD3, STK10, TALDO1, TBX3,
TCEAL1, TGFBR3, TLR4, TMEM230, TNFRSF25, TNIK, TOX3, TRIM68, TRPM4, TSC22D1, VAV3, WEE1, WLS, ZEB1, ZMYM2, ZNF195, ZNF266, ZNF432, ZNF544, ZNF586, ZSCAN18

Gene list: Carisoprodol
